# LJP006 LNCAP 24H-palbociclib-0.37

Organism: Homo sapiens
Source: Enrichr library LINCS L1000 Chem Pert
Set type: genes differentially expressed after treatment with a drug or compound
Resource: https://clue.io/

Up-regulated or higher (29):
SNAI2, SEL1L3, KDM5D, QPCT, PECR, DSP, SYT1, PLEKHB1, STEAP1, SVIL, CSTA, RUNX3, COL4A5, KRT23, EPCAM, CHRDL1, ADIRF, RCN1, OPTN, MSMB, SST, LDOC1, SMARCA2, PIK3CD, IL6R,
PEG3, FGF13, WASHC4, RELB

Down-regulated or lower (100):
- ASF1B (anti-silencing function 1B histone chaperone)
- ASPM (assembly factor for spindle microtubules)
- ATAD2 (ATPase family AAA domain containing 2)
- AURKB (aurora kinase B)
- BIRC5 (baculoviral IAP repeat containing 5)
- BUB1 (BUB1 mitotic checkpoint serine/threonine kinase)
- BUB1B (BUB1 mitotic checkpoint serine/threonine kinase B)
- CA12 (carbonic anhydrase 12)
- CCNA2 (cyclin A2)
- CCNE2 (cyclin E2)
- CD200 (CD200 molecule)
- CDC20 (cell division cycle 20)
- CDC25B (cell division cycle 25B)
- CDCA3 (cell division cycle associated 3)
- CDCA8 (cell division cycle associated 8)
- CDK1 (cyclin dependent kinase 1)
- CDK2 (cyclin dependent kinase 2)
- CDKN3 (cyclin dependent kinase inhibitor 3)
- CDT1 (chromatin licensing and DNA replication factor 1)
- CENPA (centromere protein A)
- CENPF (centromere protein F)
- CENPU (centromere protein U)
- CEP55 (centrosomal protein 55)
- CYCS (cytochrome c, somatic)
- DEPDC1 (DEP domain containing 1)
- DLD (dihydrolipoamide dehydrogenase)
- DLGAP5 (DLG associated protein 5)
- DTL (denticleless E3 ubiquitin protein ligase adapter)
- E2F2 (E2F transcription factor 2)
- EFEMP1 (EGF-like fibulin extracellular matrix protein 1)
- ESPL1 (extra spindle pole bodies like 1, separase)
- EZH2 (enhancer of zeste 2 polycomb repressive complex 2 subunit)
- FANCI (FA complementation group I)
- FEN1 (flap structure-specific endonuclease 1)
- FOXM1 (forkhead box M1)
- GINS2 (GINS complex subunit 2)
- GMNN (geminin DNA replication inhibitor)
- GTSE1 (G2 and S-phase expressed 1)
- H2AX (H2A.X variant histone)
- H4C3 (H4 clustered histone 3)
- HJURP (Holliday junction recognition protein)
- HMGB2 (high mobility group box 2)
- HMMR (hyaluronan mediated motility receptor)
- HPGD (15-hydroxyprostaglandin dehydrogenase)
- ID3 (inhibitor of DNA binding 3)
- IGFBP2 (insulin like growth factor binding protein 2)
- IGFBP4 (insulin like growth factor binding protein 4)
- IGFBP5 (insulin like growth factor binding protein 5)
- IGHM (immunoglobulin heavy constant mu)
- KIF11 (kinesin family member 11)
- KIF15 (kinesin family member 15)
- KIF20A (kinesin family member 20A)
- KIF4A (kinesin family member 4A)
- KIFC1 (kinesin family member C1)
- LEF1 (lymphoid enhancer binding factor 1)
- LMNB1 (lamin B1)
- MCM7 (minichromosome maintenance complex component 7)
- MEF2C (myocyte enhancer factor 2C)
- MGP (matrix Gla protein)
- MKI67 (marker of proliferation Ki-67)
- MYBL2 (MYB proto-oncogene like 2)
- NCAPG (non-SMC condensin I complex subunit G)
- NCAPG2 (non-SMC condensin II complex subunit G2)
- NCAPH (non-SMC condensin I complex subunit H)
- NDC80 (NDC80 kinetochore complex component)
- NEB (nebulin)
- NEK2 (NIMA related kinase 2)
- NUSAP1 (nucleolar and spindle associated protein 1)
- OPN3 (opsin 3)
- PBK (PDZ binding kinase)
- PCLAF (PCNA clamp associated factor)
- PCNA (proliferating cell nuclear antigen)
- PLK1 (polo like kinase 1)
- PRC1 (protein regulator of cytokinesis 1)
- PSRC1 (proline and serine rich coiled-coil 1)
- PTTG1 (PTTG1 regulator of sister chromatid separation, securin)
- RACGAP1 (Rac GTPase activating protein 1)
- RAD23B (RAD23 nucleotide excision repair protein B)
- RGCC (regulator of cell cycle)
- RRM1 (ribonucleotide reductase catalytic subunit M1)
- RRM2 (ribonucleotide reductase regulatory subunit M2)
- S100A9 (S100 calcium binding protein A9)
- SDC1 (syndecan 1)
- SDC2 (syndecan 2)
- SMC4 (structural maintenance of chromosomes 4)
- SPC25 (SPC25 component of NDC80 kinetochore complex)
- SPRY1 (sprouty RTK signaling antagonist 1)
- STMN1 (stathmin 1)
- STUB1 (STIP1 homology and U-box containing protein 1)
- TK1 (thymidine kinase 1)
- TMPO (thymopoietin)
- TOP2A (DNA topoisomerase II alpha)
- TPX2 (TPX2 microtubule nucleation factor)
- TTK (TTK protein kinase)
- TYMS (thymidylate synthetase)
- UBE2C (ubiquitin conjugating enzyme E2 C)
- UBE2S (ubiquitin conjugating enzyme E2 S)
- UCHL1 (ubiquitin C-terminal hydrolase L1)
- YKT6 (YKT6 vesicular SNARE protein)
- ZWINT (ZW10 interacting kinetochore protein)
